Silenced gene: CARNS1
Organism: Homo sapiens
Source: CM4AI KOLF21J CRISPRi Gene Perturbation Atlas, Harmonizome

Up-regulated genes (199):
BANF2, R3HDM4, APOL5, PPDPF, DDN, POTEI, LARP4, AJM1, HK3, GJA5, SELPLG, COX7C, RPEL1, C16orf89, ELOVL3, SLITRK1, LEP, DCUN1D5, NHERF4, HAGH, PTGES2, KCNS2, XCR1, SPMIP7, PRR4,
MAEA, ESRP2, EML4, PRLHR, LCN12, CASP5, OPRL1, MYL10, SLC27A1, XPA, LDHB, PCDHGA2, RDH16, ENTPD8, RCC1L, ANKRD55, GBA2, PRDM12, ZNF548, MDH2, RFC2, OTOR, ROPN1, TMPRSS4, CYP2C9,
IL40, ITPKA, C11orf87, LINGO2, NOTUM, LDB3, MOV10L1, ASGR1, GOLGA8K, PSCA, MS4A18, ASDURF, MUC20, CLNK, SPDYE9, SLIT2, ADAM18, IL12RB1, KLHL10, CARNS1, METTL2A, TP63, PNMA5, APOH, S100A11,
CFAP97D1, TMEM100, PEX2, VSTM2B, CD8A, NOP10, PARD6B, OPRK1, KRT72, HLA-DPA1, RHO, SLC11A1, IGFBP5, ADAM15, ARR3, CA6, ANXA3, CAMK2A, FGFBP1, CLEC2B, PTPN20, RNF113B, TUBA3D, CCR7, VTA1,
MARCOL, PATE1, VXN, SPAG8, SSTR3, CALCA, RHAG, IFT54, SYT5, SBK1, ARHGAP9, FGL2, SERTM2, SHOX, UPB1, SSTR5, PPP1R17, CCL17, IGF2BP2, B3GNT6, SLA, STKLD1, ART1, VGLL2, TRIM17,
IL2RG, APOF, TXLNG, GOLGA6A, ACER1, KCNN4, PPARD, AKR7A3, CHAC1, TMEM182, ATP13A4, LRRC72, ATRAID, TMPRSS3, HNF1B, S100A3, CHIT1, NPBWR1, C1QL2, TARM1, SERINC4, PRDM15, ENPP6, KCNV1, TPPP2,
NUTM2D, DRC1, KCNA6, FGL1, CFAP184, GRWD1, AP4E1, SSTR2, ECHDC2, MAD2L2, CRHBP, CTSS, SLC17A8, SPDYC, CDC37, KLRF1, TEX48, HAVCR1, CALML4, PADI4, ITGAD, UNC93A, CELA3A, ERBB3, CTAGE4,
SPMAP1, IFNGR1, TRPT1, GDNF, EDAR, TDRD9, RRAS, TBC1D10B, ITGB2, SLC25A31, TSPAN19, OR2L2, PRRX1, UST, BTG4, VAV1, OR2A7, PROZ, C8G, RPL32, DAPK2, F2, KCNF1, IL5RA
